# AXITINIB

Organism: Homo sapiens
Source: PTMsigDB
Category: sites that change under a drug in P100 assays

Proteins with sites that go up (143):
- AASDHPPT (aminoadipate-semialdehyde dehydrogenase-phosphopantetheinyl transferase): S258 up
- AKAP12 (A-kinase anchoring protein 12): S514 up
- ANLN (anillin, actin binding protein): S927 up; T364 up
- ATG2B (autophagy related 2B): S497 up
- BAG4 (BAG cochaperone 4): S179 up
- BAZ1B (bromodomain adjacent to zinc finger domain 1B): S361 up
- BBX (BBX high mobility group box domain containing): S243 up
- BCLAF1 (BCL2 associated transcription factor 1): S268 up
- CAAP1 (caspase activity and apoptosis inhibitor 1): S312 up
- CAMSAP1 (calmodulin regulated spectrin associated protein 1): S629 up
- CAMSAP2 (calmodulin regulated spectrin associated protein family member 2): T1004 up
- CARMIL2 (capping protein regulator and myosin 1 linker 2): S1381 up
- CASS4 (Cas scaffold protein family member 4): S390 up
- CAST (calpastatin): S34 up
- CBX3 (chromobox 3): S176 up
- CCDC137 (coiled-coil domain containing 137): S19 up
- CD2AP (CD2 associated protein): S510 up
- CDK17 (cyclin dependent kinase 17): S180 up
- CDYL (chromodomain Y like): S149 up
- CEP170B (centrosomal protein 170B): S492 up
- CHEK2 (checkpoint kinase 2): S260 up
- CLIP1 (CAP-Gly domain containing linker protein 1): S204 up
- CSNK2B (casein kinase 2 beta): S209 up
- CWC22 (CWC22 spliceosome associated protein): S829 up
- DMXL2 (Dmx like 2): S1857 up
- DNAJC5 (DnaJ heat shock protein family (Hsp40) member C5): S10 up
- DPYSL3 (dihydropyrimidinase like 3): T509 up
- DSTN (destrin, actin depolymerizing factor): S3 up
- DYNC1LI1 (dynein cytoplasmic 1 light intermediate chain 1): S510 up
- EBAG9 (estrogen receptor binding site associated antigen 9): S36 up
- EDC4 (enhancer of mRNA decapping 4): S844 up
- FAM120A (family with sequence similarity 120 member A): T991 up
- FBL (fibrillarin rRNA 2'-O-methyltransferase): S124 up
- FKBP5 (FKBP prolyl isomerase 5): S445 up
- FOXK2 (forkhead box K2): T634 up
- FOXN3 (forkhead box N3): S448 up
- FXR2 (FMR1 autosomal homolog 2): T411 up
- GEMIN7 (gem nuclear organelle associated protein 7): T3 up
- GLCCI1 (glucocorticoid induced 1): S258 up
- GON4L (gon-4 like): S1255 up
- GTSE1 (G2 and S-phase expressed 1): S168 up
- H1-10 (H1.10 linker histone): S31 up
- HCFC1 (host cell factor C1): S1205 up
- HIRIP3 (HIRA interacting protein 3): S530 up
- HJURP (Holliday junction recognition protein): S412 up
- HMGA1 (high mobility group AT-hook 1): S44 up
- HNRNPA2B1 (heterogeneous nuclear ribonucleoprotein A2/B1): S85 up; S225 up
- HNRNPLL (heterogeneous nuclear ribonucleoprotein L like): S68 up
- HNRNPM (heterogeneous nuclear ribonucleoprotein M): S701 up; S452 up; S618 up
- IGF2R (insulin like growth factor 2 receptor): S2409 up; S2484 up
- INCENP (inner centromere protein): T292 up
- INTS10 (integrator complex subunit 10): S231 up
- IQGAP3 (IQ motif containing GTPase activating protein 3): S1424 up
- ITGB4 (integrin subunit beta 4): S1474 up
- JPT1 (Jupiter microtubule associated homolog 1): S87 up
- JPT2 (Jupiter microtubule associated homolog 2): S30 up
- KIF1A (kinesin family member 1A): S1370 up
- KIF4A (kinesin family member 4A): S1001 up
- LEMD2 (LEM domain nuclear envelope protein 2): S499 up
- LMNB1 (lamin B1): S391 up; S23 up
- MAP1A (microtubule associated protein 1A): S1172 up
- MAP1S (microtubule associated protein 1S): S657 up
- MAP4K4 (mitogen-activated protein kinase kinase kinase kinase 4): S710 up
- MAP7D1 (MAP7 domain containing 1): S399 up; S446 up
- MAPK14 (mitogen-activated protein kinase 14): S2 up
- MARCKSL1 (MARCKS like 1): S36 up
- MCM3 (minichromosome maintenance complex component 3): S728 up
- MCM6 (minichromosome maintenance complex component 6): S13 up
- MCM7 (minichromosome maintenance complex component 7): S365 up
- MEIS1 (Meis homeobox 1): S196 up
- MKI67 (marker of proliferation Ki-67): S2002 up; T1176 up; T1193 up; T401 up
- MYBBP1A (MYB binding protein 1a): S1308 up
- MYO18B (myosin XVIIIB): S2495 up
- NAP1L1 (nucleosome assembly protein 1 like 1): S69 up
- NBN (nibrin): S343 up
- NCAPH (non-SMC condensin I complex subunit H): S81 up
- NCOR1 (nuclear receptor corepressor 1): S1281 up
- NFATC2 (nuclear factor of activated T cells 2): S236 up
- NOC2L (NOC2 like nucleolar associated transcriptional repressor): S56 up
- NOP2 (NOP2 nucleolar protein): S732 up
- NUCLEOLIN (nucleolin multifunctional protein): S619 up
- NUMA1 (nuclear mitotic apparatus protein 1): S1225 up; T2106 up
- NUP153 (nucleoporin 153): S217 up
- OGT (O-linked N-acetylglucosamine (GlcNAc) transferase): S20 up
- OSBPL10 (oxysterol binding protein like 10): S223 up
- PAICS (phosphoribosylaminoimidazole carboxylase and phosphoribosylaminoimidazolesuccinocarboxamide synthase): S27 up
- PATJ (PATJ crumbs cell polarity complex component): T335 up
- PCF11 (PCF11 cleavage and polyadenylation factor subunit): S777 up
- PCYT1B (phosphate cytidylyltransferase 1B, choline): S315 up
- PEAK1 (pseudopodium enriched atypical kinase 1): S281 up
- PIKFYVE (phosphoinositide kinase, FYVE-type zinc finger containing): S1754 up
- PIMREG (PICALM interacting mitotic regulator): T74 up
- PLEC (plectin): S4382 up; S21 up
- PPFIBP1 (PPFIB scaffold protein 1): S37 up
- PPIG (peptidylprolyl isomerase G): S687 up
- PPP1R12A (protein phosphatase 1 regulatory subunit 12A): S507 up
- PPP1R35 (protein phosphatase 1 regulatory subunit 35): S52 up
- PRP4K (pre-mRNA processing factor kinase PRP4K): S277 up; Y849 up
- PRRC2C (proline rich coiled-coil 2C): S1013 up
- PSIP1 (PC4 and SRSF1 interacting protein 1): S443 up
- PTGES3 (prostaglandin E synthase 3): S113 up
- PWP1 (PWP1 homolog, endonuclein): S50 up
- RANBP2 (RAN binding protein 2): S788 up
- RASAL2 (RAS protein activator like 2): S928 up
- RBM15 (RNA binding motif protein 15): S674 up; S765 up
- RBM26 (RNA binding motif protein 26): S127 up
- RGPD3 (RANBP2 like and GRIP domain containing 3): S789 up
- RNF20 (ring finger protein 20): S138 up
- RNPEP (arginyl aminopeptidase): S7 up
- RSBN1 (round spermatid basic protein 1): S547 up
- RSL1D1 (ribosomal L1 domain containing 1): S361 up
- SAFB2 (scaffold attachment factor B2): S444 up
- SEPTIN9 (septin 9): S85 up
- SH3GL1 (SH3 domain containing GRB2 like 1, endophilin A2): S288 up
- SIK2 (salt inducible kinase 2): S587 up
- SIN3A (SIN3 transcription regulator family member A): S860 up
- SLC4A1AP (solute carrier family 4 member 1 adaptor protein): S82 up
- SMAD3 (SMAD family member 3): T132 up
- SMAD9 (SMAD family member 9): T136 up
- SMARCA5 (SNF2 related chromatin remodeling ATPase 5): S116 up
- SMARCAD1 (SNF2 related chromatin remodeling ATPase with DExD box 1): S79 up
- SMNDC1 (survival motor neuron domain containing 1): S201 up
- SPTBN1 (spectrin beta, non-erythrocytic 1): S2102 up
- SREK1 (splicing regulatory glutamic acid and lysine rich protein 1): T363 up
- SRFBP1 (serum response factor binding protein 1): S203 up
- SURF6 (surfeit 6): S74 up
- SYNPO (synaptopodin): S804 up
- TLE1 (TLE family member 1, transcriptional corepressor): S286 up
- TNIK (TRAF2 and NCK interacting kinase): S769 up
- TSC2 (TSC complex subunit 2): S1411 up
- UBAP2 (ubiquitin associated protein 2): S473 up
- UBTF (upstream binding transcription factor): S389 up
- USP24 (ubiquitin specific peptidase 24): S1299 up
- VIM (vimentin): S42 up
- WAC (WW domain containing adaptor with coiled-coil): S64 up
- WRNIP1 (WRN helicase interacting protein 1): S65 up
- YTHDC1 (YTH N6-methyladenosine RNA binding protein C1): S424 up
- YY1 (YY1 transcription factor): T348 up
- YY2 (YY2 transcription factor): T306 up
- ZC3H18 (zinc finger CCCH-type containing 18): S868 up
- ZNF24 (zinc finger protein 24): S274 up
- ZNF592 (zinc finger protein 592): S1089 up; S322 up
- ZYX (zyxin): S267 up

Proteins with sites that go down (81):
- ATRX (ATRX chromatin remodeler): S677 down
- ANKS1A (ankyrin repeat and sterile alpha motif domain containing 1A): S647 down
- PGM1 (phosphoglucomutase 1): S117 down
- ZFC3H1 (zinc finger C3H1-type containing): S949 down
- ATXN1L (ataxin 1 like): S615 down
- PHRF1 (PHD and ring finger domains 1): S973 down
- NUMBL (NUMB like endocytic adaptor protein): S324 down; S224 down
- MATR3 (matrin 3): S188 down
- LEO1 (LEO1 component of Paf1/RNA polymerase II complex): S630 down
- RALGAPA1 (Ral GTPase activating protein catalytic subunit alpha 1): T754 down
- H1-3 (H1.3 linker histone, cluster member): T147 down
- TANC2 (tetratricopeptide repeat, ankyrin repeat and coiled-coil containing 2): S1744 down
- OSBPL11 (oxysterol binding protein like 11): S181 down
- NCOA5 (nuclear receptor coactivator 5): S126 down
- TNIP1 (TNFAIP3 interacting protein 1): S442 down
- GSDMD (gasdermin D): S181 down
- NECTIN2 (nectin cell adhesion molecule 2): T459 down
- LIG1 (DNA ligase 1): T195 down
- DTL (denticleless E3 ubiquitin protein ligase adapter): T429 down
- SRSF11 (serine and arginine rich splicing factor 11): S483 down
- ZC3H13 (zinc finger CCCH-type containing 13): S1208 down
- ABI1 (abl interactor 1): S225 down
- TBC1D1 (TBC1 domain family member 1): S627 down
- CEP170 (centrosomal protein 170): S359 down
- PLEKHA5 (pleckstrin homology domain containing A5): S855 down
- GEN1 (GEN1 structure-specific endonuclease): S269 down
- PHLDB1 (pleckstrin homology like domain family B member 1): S419 down
- BABAM1 (BRISC and BRCA1 A complex member 1): S29 down
- CHD1 (chromodomain helicase DNA binding protein 1): S1688 down
- LARP1 (La ribonucleoprotein 1, translational regulator): S521 down
- THRAP3 (thyroid hormone receptor associated protein 3): T874 down
- STK10 (serine/threonine kinase 10): S454 down; T952 down
- PACS2 (phosphofurin acidic cluster sorting protein 2): S453 down
- TRA2B (transformer 2 beta homolog): T201 down
- SMG7 (SMG7 nonsense mediated mRNA decay factor): S781 down
- DIP2B (DIP2 acetate--CoA ligase B (putative)): S100 down
- RAP1GAP2 (RAP1 GTPase activating protein 2): S507 down
- RC3H2 (ring finger and CCCH-type domains 2): S808 down
- TFAP4 (transcription factor AP-4): S124 down
- PKP3 (plakophilin 3): S314 down
- CCNT2 (cyclin T2): S480 down
- NUP160 (nucleoporin 160): S1157 down
- TXLNA (taxilin alpha): S515 down
- DENND5B (DENN domain containing 5B): S1068 down
- ERRFI1 (ERBB receptor feedback inhibitor 1): S369 down
- TPD52L1 (TPD52 like 1): S144 down
- BIN1 (bridging integrator 1): S296 down
- HP1BP3 (heterochromatin protein 1 binding protein 3): S465 down
- DES (desmin): S432 down
- MLF2 (myeloid leukemia factor 2): S238 down
- PCBP1 (poly(rC) binding protein 1): S189 down
- SP110 (SP110 nuclear body protein): S380 down
- WASL (WASP like actin nucleation promoting factor): S430 down
- PARD3 (par-3 family cell polarity regulator): S174 down
- MICAL3 (microtubule associated monooxygenase, calponin and LIM domain containing 3): S1649 down
- MAP1B (microtubule associated protein 1B): S1400 down
- NEK4 (NIMA related kinase 4): S661 down
- ACIN1 (apoptotic chromatin condensation inducer 1): S216 down
- ZBTB7A (zinc finger and BTB domain containing 7A): S526 down
- CDC42EP4 (CDC42 effector protein 4): S292 down
- PAK4 (p21 (RAC1) activated kinase 4): S474 down
- TCOF1 (treacle ribosome biogenesis factor 1): S233 down
- PNISR (PNN interacting serine and arginine rich protein): S290 down
- GSK3A (glycogen synthase kinase 3 alpha): Y279 down
- NONO (non-POU domain containing octamer binding): T15 down
- PHC3 (polyhomeotic homolog 3): S842 down
- AFF1 (ALF transcription elongation factor 1): S588 down
- ZC3HC1 (zinc finger C3HC-type containing 1): S395 down
- AJUBA (ajuba LIM protein): S263 down
- VASP (vasodilator stimulated phosphoprotein): S239 down
- PARN (poly(A)-specific ribonuclease): S163 down
- MYH9 (myosin heavy chain 9): S1943 down
- RABGAP1 (RAB GTPase activating protein 1): S42 down
- XIRP2 (xin actin binding repeat containing 2): S2945 down
- CASC3 (CASC3 exon junction complex subunit): S148 down
- KAZN (kazrin, periplakin interacting protein): S310 down
- NSUN2 (NOP2/Sun RNA methyltransferase 2): S751 down
- CEP128 (centrosomal protein 128): S1008 down
- FOXK1 (forkhead box K1): S101 down
- EIF4B (eukaryotic translation initiation factor 4B): S422 down
- EIF5B (eukaryotic translation initiation factor 5B): S164 down; S113 down

Proteins with sites that go both ways (14):
- AHNAK (AHNAK nucleoprotein): S559 up; S93 down; S115 up; S3220 up; S5552 up; T3366 up
- CNOT12 (CCR4-NOT transcription complex subunit 12): S691 up; S1545 down
- DNTTIP2 (deoxynucleotidyltransferase terminal interacting protein 2): S381 up; T232 down
- EEF2 (eukaryotic translation elongation factor 2): S279 down; T57 up; S502 down
- GIGYF2 (GRB10 interacting GYF protein 2): S236 down; S30 up
- LMNA (lamin A/C): S282 down; S404 up; T3 up
- LMO7 (LIM domain 7): S1026 up; S300 down
- MAP4 (microtubule associated protein 4): S825 up; S806 down
- MVB12A (multivesicular body subunit 12A): S170 up; S232 down
- NOLC1 (nucleolar and coiled-body phosphoprotein 1): S623 up; S538 down
- NPM1 (nucleophosmin 1): S4 up; T199 up; S88 down; S254 up
- SETD2 (SET domain containing 2, histone lysine methyltransferase): S624 up; S532 down
- SRRM1 (serine and arginine repetitive matrix 1): S450 up; S874 down
- SRRM2 (serine/arginine repetitive matrix 2): T2289 down; S2449 up; S924 down
